Gene set: BF-95-KA82_10uM
Species: Homo sapiens
Database: Harmonizome dataset NIBR DRUG-seq U2OS MoA Box Gene Expression Profiles
Description: Dose=10uM, SOAT-1 inhibitor (Novartis)
Set type: drug perturbation
Association: gene-drug perturbation associations by differential expression of gene following drug perturbation
Measurement: gene expression by RNA-seq

Increased expression (1):
SPON1
